# AA-44-BX20_1uM

Organism: Homo sapiens
Source: Harmonizome dataset NIBR DRUG-seq U2OS MoA Box Gene Expression Profiles
Set type: drug perturbation
Association: gene-drug perturbation associations by differential expression of gene following drug perturbation
Measurement: gene expression by RNA-seq

Dose=1uM, 1-[2-[4-[[5-(4-Methoxyphenyl)pyrimidin-2-yl]amino]phenyl]ethyl]piperidine-4-carboxylic acid (Novartis, 16129187)

Increased expression (16):
- TIMM8B (translocase of inner mitochondrial membrane 8 homolog B)
- TNNT1 (troponin T1, slow skeletal type)
- ADIPOR2 (adiponectin receptor 2)
- MYL6 (myosin light chain 6)
- RPL28 (ribosomal protein L28)
- NUDC (nuclear distribution C, dynein complex regulator)
- CARS2 (cysteinyl-tRNA synthetase 2, mitochondrial)
- VAPA (VAMP associated protein A)
- CDC20 (cell division cycle 20)
- DENND5A (DENN domain containing 5A)
- SF3B6 (splicing factor 3b subunit 6)
- YBX1 (Y-box binding protein 1)
- C19orf33 (chromosome 19 open reading frame 33)
- NME1-NME2 (NME1-NME2 readthrough)
- NAA10 (N-alpha-acetyltransferase 10, NatA catalytic subunit)
- SEC11A (SEC11 homolog A, signal peptidase complex subunit)

Decreased expression (6):
FAM241B MAD2L1 TULP3 EMG1 METAP2 CALCOCO2

Link: https://pubchem.ncbi.nlm.nih.gov/compound/16129187
